Organism: Homo sapiens
Source: Enrichr library RummaGEO DrugPerturbations 2025
Set type: genes differentially expressed after treatment with a drug or compound
Resource: https://rummageo.com/

Up-regulated or higher (1589):
RNF34 TUBA4A SERINC3 TSPAN15 WDR19 AKAP13 NRP2 GJA3 NEO1 SDF2 PIGK SFR1 NUCB1 RSU1 SYNJ1 FSCN1 ANKRD13A IL1RAP TIAM2 RALA RIC1 SLC38A6 SIRAL1 CDIPT UGP2
ASMTL SLC60A2 SUMO1 NKX3-1 NPC1 CDK5 ALDH4A1 ARPC5 LYSMD4 NCMAP FHIP1B SLC45A4 PDLIM1 PDK3 ENPP2 LPCAT3 ORC4 CHMP5 MTMR9 ITGAV GCLC SAMD5 FLNB ALDH2 METAP1
SH3BGRL2 ROBO1 IPO13 ENSA MCOLN1 HOMER2 IDH1 AKIRIN1 KLHDC10 SLC36A1 EXOC8 LMNB2 SYNPO2 AK1 CPEB4 SKAP2 TIPARP SBDS PGPEP1 TMOD2 NUMB ANXA1 TM7SF2 TSPAN8 PRKAR2B
HLA-A NUCB2 PPP2R5B SLC8B1 FBH1 IER5 ANKRD46 ZNF280A RETSAT DDX49 PLEKHH2 REEP6 CXCR1 JPT1 TTC9 RPS6KA1 MYO6 GYS1 GRAMD1C EVI5L PCYT1A PKP2 GTF2B HSPA12A MAP1LC3B
TPM3 CTSL STK40 TAOK3 EMC3 CALM2 OSTF1 STC1 ADAM10 CD81 PRPF18 PRIM2 SEPTIN4 STEEP1 SIRT4 SLC25A44 CFAP36 DRC10 PPP2R3A MEOX1 UBR1 DCPH1 BBOF1 KAT2B TRAPPC11
VWA5A SLC2A8 TMTC3 VDR ST6GALNAC3 PSMB7 C9orf72 PRKCD STX12 AAMP VRK3 HLTF PIGH SKP1 CALCOCO2 EMC7 TBC1D7 PHKG2 TMEM107 CRIP2 ZER1 MTMR14 ARL3 CCDC110 VPS37A
SCOC SYAP1 CYFIP2 NAT8 PRKCSH GINM1 SYT5 TMEM87B ZMIZ2 CA8 WNT7B TOR1B DAPK3 CNTN1 BMP2K GMCL1 HSP90B1 AAGAB TM2D2 CALU OAF PELI1 EFNB2 GOLM2 MARCHF3
TMEM14A STARD5 RTN3 CPM TINCR RRAGC AMOT ULBP3 CSGALNACT2 RTCA CLTCL1 ETS1 NR3C2 SLITRK6 RAP1GAP YIPF3 HPCAL1 A4GALT RNF223 MAST4 TSC22D2 CCDC160 ATP6V1C1 ESYT1 GREM2
MVP DAAM1 RTL5 SPSB1 BABAM1 OS9 ATRN CGN EDEM3 ARL13B GOLT1A IFI30 RIMS3 ACSF2 PSMB6 GNAI2 GIPC1 FNBP1L CLCN3 LZTFL1 FYN RND1 WIPI1 LAMA4 PRPH2
HCN2 MFSD11 LMBR1L BCL10 RNF103 PTPN1 EXT1 PSD3 MKNK2 KIF21B LIFR SYP HYKK ZNF101 CTSD SUN1 TAX1BP1 FAM222A PAG1 HDAC1 KCTD5 DPF3 UBASH3B SNX29 SLC25A4
MEGF9 CD40 RHPN2 DHRS2 SEC14L1 KLC3 KDELR2 GFPT2 ZMYM5 HSD17B10 MXD1 PLEKHM1 EGFL7 CAPN7 MPP2 ZNHIT1 PDPK1 SLC16A13 MAPKBP1 UBC LTA4H IFT172 SUGT1 MKRN2 RTF2
VWA7 CCSER2 FANK1 LRP11 TBPL1 YPEL5 PNPLA8 UBL3 TTLL7 JAK1 PROCR HARS1 RCOR1 LCMT1 ZNF260 HSDL2 EHD1 NEK1 FRMD6 NDRG4 TEX261 SLC30A3 PIK3C3 PSMA5 CALHM4
TNFSF9 OSBPL9 NPHP4 POLH GLRX3 RMDN3 SIRT2 CSRNP2 MPC2 JAG1 MYO1F ZKSCAN5 CHORDC1 CHRNB1 SLC9A7 EIF2B2 DISP2 PPP2CB GHITM GPAT3 SPAM1 ANKRD52 NBPF3 CLSTN3 DNAJB6
HIF1AN ATP6V1G1 SLC67A2 DNAJB11 HPCAL4 HYCC1 SEMA3A CRY1 SORT1 SSBP3 FHIP1A DHX16 TBC1D19 PGK1 LIN7A MAP1B SBF1 TMBIM6 TAF3 BMAL1 CORO1A IGSF11 B3GNT2 VASN COX7A2L
PLRG1 SLFN5 NPPC HERC1 MPZL1 WDR31 NCALD ARG2 SGMS1 CLEC16A SERPINB1 SLC38A1 DACT3 LUZP1 RPL3L SLC46A3 GPN3 STXBP1 IRF6 TFAP2C RGS9BP MED31 TMEM184B TENM3 CLU
AFTPH L1CAM AGFG2 PINK1 PIP4K2A TOR1AIP2 GRHL1 ZDHHC3 ZMYND10 L2HGDH ELP4 PIERCE1 COG5 TNFRSF19 QSOX1 CTSA TUFT1 LONP2 CREG1 PITPNA TOX4 NLK ENTPD2 NQO2 WNT4
IMPA1 UGT8 TANGO2 SLC9D1 SYVN1 ADAM9 SFTPA2 FTH1 SLC4A8 TMEM50B AKR1B10 EIF4EBP2 FAM174A NAPSA PSMD2 CCNYL1 VPS33B SUCLG1 DMAP1 TARS3 ALAD UFD1 ARF3 KBTBD3 BMP8B
CRAT SEPTIN3 MPZL3 PSMD8 FBXO3 USP20 TRAK2 SEC22A FXR2 RANBP6 MYH9 C19orf47 WDR11 GPS2 KCNS3 MEF2C AREG TKT TBXA2R SGPP1 CD274 TTBK2 ARHGEF3 ZCRB1 EXT2
WDR7 ACTR10 ZNF23 MBOAT2 GSKIP NDUFAF1 CDS2 DUSP14 TIGAR TMEM63C DNTTIP1 ZNF277 MRPS31 CD63 GDA ITM2C PIR SIDT2 RAB10 IKBIP NR4A3 WDR47 COBL S100A11 RAB5IF
PERP RALB CCS RAB24 SERPINI1 COPB1 RNF138 TMEM45A INPP5K TCEA2 RPS6KC1 SLC6A4 ZNF557 ACADVL SECISBP2L RNF144B PSMB2 NECTIN2 RAB11A CALR CCNK SOAT1 GMPR CDC37 GDI1
PDZD11 ATP6V1E1 USP38 RHOU ZNF222 SMIM14 HLA-DQB2 AMZ2 RADX RAB1A RCAN1 IL10RB EEIG1 CSRP1 DNAJB1 DCTN3 SPIRE2 CA2 LAMC2 UCHL3 LGALS1 CDKN2D PMAIP1 DIRAS3 PTEN
EPAS1 ERO1B CD82 IFT88 MNAT1 MMD ANKIB1 GRAMD2B ISG15 RB1 TDRD7 ALS2 EFR3B LDLRAP1 C12orf75 CD55 C2CD2L RBBP5 TPRN NXPE3 RAB30 MINDY3 TXN2 CASP7 BSCL2
PPP1R2 DHDDS NDFIP2 CFAP263 CCDC126 ZNF654 PTPRD MAN1A1 KCTD16 STX11 MATCAP2 IL10RA LAMP3 SNTA1 DNAJC3 PTGES ZNF350 ZNF225 ZNF211 WDR91 UCP2 HECTD3 SYT12 LGALS3 KLHL20
MAOA GLYATL1 SCML1 IDH3A FZR1 LOXL2 MAP3K3 RPN2 COL5A3 CCDC47 PEX19 RALGPS1 ACADM TMEM175 NATD1 BNIP2 LRRC49 MGST3 HDAC11 LYST EXOC1 FAM107B OSBPL6 CRYBG2 GRK4
EVI5 GLCE CASTOR2 TENT5C SUPT4H1 FN1 PCMT1 PAPSS1 TRIM6-TRIM34 RHOB SPAG9 MAP2K3 AGTPBP1 ANAPC2 PACSIN2 NKIRAS2 MDH1 PMEPA1 SNX2 CAPZB POGLUT2 KCTD21 DHX40 SLC38A9 TMEM65
SNAI1 IFI6 RIPK4 FBXO8 BLVRA RAB39A UBXN1 LPCAT2 MICU1 POMP DNAJB5 GNAI3 SOD1 ITPR2 SCAMP5 LAMB3 CALM1 VCF1 SERPINB5 ZSWIM6 MGLL PLCG2 LRRC20 INPP5F ANKRD35
CXXC1 SMPD1 CCN2 ELAPOR1 ATP7B SLC35A2 LMTK2 STRIP2 AQP3 UBE2A KLHL7 PLCL1 ABHD3 ABHD6 ADD3 FGFR1OP2 STX16 RNF11 TMEM191C SLC22A4 TUBB3 PDK2 DYNLT3 SEC13 RASSF8
MYH14 PAPSS2 PPP1R14C VAT1L LMBRD1 NME7 C6orf89 LEPROT VPS45 PGF NEDD4L PXK STAT1 GPR107 SIRT3 TNFRSF11A INPP5A CIMAP3 SNAP23 FBXO2 PLCXD2 CORO2A PSMA3 ARMCX3 CFAP58
OSGIN1 SPATA17 ERP44 ATG101 UNC45A DBT LDHD CLIC3 GAREM1 GDE1 PAQR5 SHOC2 PGM2 RRM2B STAM NPTN PRKAA2 RAC2 PPM1D MIMS2 GCA OTOF STX17 TMEM205 DOK7
CCM2L APLP2 HEBP2 ZSCAN16 ACHE MIGA1 ZYG11B KLHL28 SESN1 SAR1A SEC11C PKN1 ABCD1 CDKN2B SERPINB9 SGPP2 WIPI2 NOSIP CYSTM1 SEL1L PMM1 VPS39 ITM2B SGK1 OPTN
LIN37 FBXL18 SDCBP MSRB1 TMEM59 TSPYL1 AKR1C3 SUSD6 HEBP1 CDON PLPPR2 HID1 NAP1L5 ORMDL3 TBC1D16 ANO10 WFS1 ATP6V1D SLC25A20 PCSK7 RARS2 HCFC2 TMEM139 DEPTOR SLU7
ROPN1L BCL2L11 SERAC1 UBN1 SPATA6 SGTB SCN4B NMRK1 BCAS4 GDPD5 SCGB1D1 MYL6 CMTM6 COXFA4 KIAA0930 MEAK7 FAM117A TENT5A WDR44 AMDHD1 TINAGL1 CRYM MINPP1 P2RY2 ATP7A
CADM4 NBEA TUBA1A STMN2 ARF4 BLCAP ACBD7 KCTD17 GRK5 CSPG4 ATG2A NUB1 BTN2A2 CYRIA GABARAPL2 HOXA1 ATP6V0E1 NRAS NFKB2 FUCA1 RNF24 PEX3 ABLIM3 IFT22 PECAM1
NAGK HPS3 GTSF1 ARHGEF18 STK24 TRIM62 PPP1R21 ATP6AP1 BLVRB S100A10 VAMP1 DSTN NOCT SRXN1 MTRF1L AKTIP HSPB8 PIAS1 PRSS3 NDNF RPS6KB2 IL31RA ARHGAP26 LAMC1 ERC2
TCTA NBAS MSRB3 MCL1 CARD19 ILRUN ABAT TSPAN9 PTGES3L PLAAT3 NPHP1 GKAP1 TC2N EPHB3 KIF20B MAPT NOMO1 SLIT2 ECE1 LAMP1 SKIL CA12 JUP STX3 MAML3
ASCC2 CDC42EP2 ANKRD42 SEMA7A DUSP18 EIF1AD WNT9A FAM91A1 HYOU1 COPB2 PGM2L1 ARHGEF28 MED8 MPV17L2 NCOA3 SLC25A23 TRAPPC6B RANBP10 TP53INP1 MORN2 MSX2 VPS26A ARK2N SYS1 ORMDL2
STIMATE DENND4A GBP2 TTC1 C9orf85 TRAFD1 GLIPR2 CYB5R1 VMP1 INSIG2 HDAC3 GDAP2 ACO1 SLC41A2 B2M CD47 RNF167 PSMA6 TMED2 SNIP1 ZNF394 HDIP1 ITSN1 POTEF RAB3A
CCDC68 GNA11 ZNF761 MED29 TAGLN2 CETN2 SDR16C5 ARMC9 FA2H ABCB9 TUBB2B EMC2 YWHAB DPYSL2 TMEM25 BAK1 SUFU LY96 FAM131A TSPYL2 TMEM151A PMP22 PIWIL2 STK38 ALAS1
PMEL GCC1 GSN PTGES2 OSER1 CCDC88A ABTB2 MICB MEIS3 GPATCH2L STK17A CTIF PPARD NHERF1 NRBF2 KIF5A BUD31 ABHD4 UNC5B PDZD7 CYTH1 CEND1 ARFGEF3 SEMA3C VDAC2
ATP6V1H MAP1LC3B2 COL4A4 ABCA13 PLXNA2 RASD2 RASSF4 RASAL2 RASSF6 ENPP4 SLC48A1 RAB11FIP5 KCNN4 HEATR5A ACOT7 RWDD2A TWSG1 SESN3 MMUT RALGAPA2 ACADSB ACOT13 SAMHD1 RNF182 ZCWPW2
NUP62CL SPTLC2 KIAA1191 PLEKHO2 MTMR3 LAMTOR3 CHMP2A REPS2 CAVIN1 MAN2B1 RAB3B EIF5A2 GADD45B PIGA GIT2 AAMDC TAB3 FLNA NFATC2 RNF41 ASB6 HLA-E AP3S1 PAIP2B RNF181
NDUFB3 ERCC4 NOVA2 TTLL6 NAGA HBEGF RAB3IP FERMT2 THEMIS2 WDR26 HEXB GPR155 DEPDC7 KLF4 RHOBTB2 MARCHF2 LACTB LGSN CD9 KRTAP11-1 USB1 SLC2A6 GMNC TMEM127 ATF3
SCAP NEK4 CHEK2 VAMP7 HERPUD1 HES2 LDLR TMCO1 EPPK1 MFGE8 FCHSD1 GSTM2 STX5 SLC10A7 ARL4D RNF128 FKBP1A LTK PLEKHB2 SRFBP1 ZNF622 TRIM3 OAT UBL4A SARAF
PLA2G4A COL19A1 RRAGD MTURN DDIT4L ZHX3 CASZ1 ADIPOR1 TMEM169 POLR3GL ATP6AP2 CPTP POLG2 MCFD2 TDRKH NXF1 TRIM36 PEX11A PLTP ADAM15 ZNF365 AMN1 HEY1 PCYOX1 IPMK
CTSB RAB37 SYNE1 SLCO3A1 EIF4E3 MYT1 METAP2 SLC25A30 DAGLB NBEAL1 RSPRY1 TRAPPC1 CYP2R1 ZNF548 HACE1 PTHLH PLEK2 USP2 KDM1B ZCCHC17 VAT1 TUBB2A IFT25 TSPAN13 SCN7A
GALM MSN SLC30A4 KIAA0319 CFAP119 ZNF81 RIC8B LRRC28 TPM1 CLMN GPR137B ABCG2 GABRQ ATF6 SEMA6A NIPAL3 MICAL2 LAPTM4A SWI5 TENT4B RNASET2 ZSWIM8 MAPK8IP1 ATP6V1B2 TMCC2
ARHGDIB SLC7A8 FRG1 SCYL2 DIP2B OSTM1 SHC4 FTL C1orf116 TENT5B ZDHHC2 ST3GAL5 RAP2A EPHB6 PIP4K2C MYLIP CCDC186 TRAPPC14 ULK4 RALGPS2 ATG4A ARMH4 PEX13 SEPTIN6 PPP1R15B
VWA5B2 CIB1 EPS15 ATP6V0A1 PLXNA3 DIPK1A FAM8A1 JAZF1 AP1B1 MCUB MLF1 JAKMIP2 MYL12B SMIM10L2B VIPAS39 PDE6D CAP1 PALLD SHC1 GPR157 WRAP53 MGAT5 PPP1R10 UBE2B SEC14L2
FSTL3 FBXO33 ACD LMCD1 MAGT1 MGAT4A SRP54 LAMP2 DNAJC5 SQOR NGFR TLCD4 ZFYVE1 MAN2B2 CDC42EP3 BLZF1 CITED2 CDKL5 PRAG1 TRPM5 KIF1B YIPF1 IFT57 PTK2B UBB
CDPF1 EPG5 SLC25A51 CDK7 RAB5C USP15 AP1S2 ADARB1 KATNAL1 TECPR1 ZNF547 TFDP2 DPY19L1 ARL6 DPCD CABLES2 VASP TAF13 CLSTN1 ABCB1 GALK2 CLBA1 IGSF8 ARFIP1 ZNF79
OAZ2 TOM1L2 AHCYL2 PRADC1 MYZAP EPHB2 PCYT2 MAP3K9 MRTFA UBE2F OSCP1 STARD3NL FNIP1 VTA1 RAB27B TMCC3 DMXL1 RGS5 YIPF5 KIF3A DNAI3 TEX2 LGMN DCAF10 PPP1R7
FABP4 ECM1 DPM1 PPP6C TPI1 RELCH RBKS ATP1B3 PI4K2A ZFAND5 MAPRE2 UBTD1 TM9SF2 ALG11 COTL1 HPSE SERPINE2 DAD1 PTPN13 VWA3B SLC12A4 LAPTM4B ST3GAL1 ACO2 STAT3
ELOF1 CXCR4 TBCCD1 CERS6 HSPA1B TPST1 WDR25 SPTY2D1 GABARAPL1 SH2D3C PLPP1 LFNG RFPL4A ITFG1 GRB2 SMTN ETNK2 PLK3 SSBP2 KREMEN1 RRAGA DOCK4 CHMP2B ABCD3 UBR3
GLRX MYBL1 TNNI3 HLA-DRA SLC9A1 DENND3 ESAM P4HB ATP6V1A RAB3D RAB11FIP4 HSPA5 TNFRSF10B TBC1D8 YPEL2 TMPRSS6 PNPLA2 CRIPT LYPD3 TMEM50A MIA3 CAPN5 GOLGA7B SERINC1 CAPNS1
CREB3L4 ERG28 RHOQ OLFML2A ELOVL3 GOLGA6C TMEM40 CRISPLD2 FAM220A CNTNAP2 TMEM92 CALCOCO1 ENPP5 DNAL1 IGSF3 COL12A1 ARID3B AREL1 DYRK3 ACOX2 SNAI2 SCPEP1 CYLD PCSK5 FAM53C
ULBP2 SLC49A4 ASAP3 SORBS1 NECAP1 NSMCE2 MAP2K1 GLYAT MTRES1 ASF1B ATP1A3 TLN2 GNS SMAP2 CHST11 KRT8 KIF12 ENTPD7 PEX16 NCAM1 PSENEN FAM219A RANBP9 PREPL MTMR10
TGFBI GPATCH11 TTC8 IDS WASHC4 CCDC69 SLC31A2 MYORG ARL6IP1 TUBB4A C12orf60 SLC38A3 MOSPD2 GFM2 ELL2 PIGN MED20 RTN2 STAT4 ACSL1 MBD1 SQSTM1 SREBF1 ELMO2 STYX
HADHB EPS15L1 TAC4 UBE4A WASF1 CDC20B PLS1 WDTC1 ABCA5 PIGS NUDT19 ANXA5 DNM3 CRY2 EML1 EYA1 VAMP3 CYSRT1 ARPC2 DNAJC24 TMEM41B SNPH GAPDH KIAA0513 DNAJB2
EOLA1 PRKCA CD68 CLDN12 PRDX1 ZIM3 IGF2R IFT52 CD163L1 NOTCH2NLB SPNS2 NME5 TPMT CTTNBP2NL NTAN1 ARID5A TMEM38B ALKBH6 CGRRF1 DOP1B SENP5 ABHD2 PITRM1 CMC2 SLC39A2
ERLEC1 RIOK3 STK4 CYP4F22 TMEM86A KALRN SNAP29 ACTR6 AP2A1 FRA10AC1 RASGRP2 SLC2A3 C1GALT1 NRBP1 ATP10D TMEM120B CEMIP2 SEMA3F TSPAN33 CLPTM1 TPST2 TSNAX TXNDC12 PHOSPHO1 ILK
CREBL2 SPAG1 CXADR BICD2 ARL15 PROC SELENOK CLTB ABCF3 KIDINS220 FZD4 PKM PELI3 HLA-F EPHX1 TMOD1 SLC25A42 FGD6 SETD3 ACSL3 HEYL TPRG1L MAPK8 CCND3 PPM1L
AK7 DNAJC1 DYNLL2 ITGA5 TMEM184C MICA MAPRE3 ATP13A2 RMC1 ARHGAP9 CNRIP1 ABTB3 YKT6 MOSPD1 PDLIM3 CCM2 TRIM23 H3-3B ANKRD50 ABI1 STX7 PKIG TPM2 CDH15 UNC119
BAMBI ATP6V0D1 IFT20 KIFAP3 ETHE1 MFSD12 RHOC XPR1 SNN INPP4A SLC26A6 SUOX LMNA CPT2 CAB39 DENND1C PSMB3 GOLGA7 EPB41L5 KHK USP33 BRD3OS PDCD10 TMEM38A RNF180
TCAF2 CALM3 ATP8B1 FOXO4 PICALM MMP13 RTN4 ENDOD1 AGPAT4 DOK4 OASL IFIT1 BCAP29 MTM1

Down-regulated or lower (1370):
CRTC1, ADORA2B, RAB8B, MRPS30, NSD2, ZNF280D, STIP1, HDHD5, IRX4, FMC1-LUC7L2, BOK, GTF3C6, EIF3D, SLC1A3, ARF6, PLAU, CDC42SE2, TAF4, SYDE1, DEK, OXCT1, LIN9, RANBP3, TIMM21, CHCHD4,
ATP13A1, GNPDA1, RBBP4, SMYD2, RNASE12, PTGFRN, POLR1B, PPP1R9A, TFDP1, WDR5, DOCK1, ANP32A, SMOX, ZC3H11A, U2AF1, MYBBP1A, ZC3H18, SSBP4, KDF1, KIF22, DNAJC5, RCC2, BARD1, MAP3K6, TMEM97,
PCNT, DPEP3, CSNK1D, ADAR, ZNF254, GART, PTPN9, UBA2, EPC2, LPAR1, WDR4, LDHB, KPNB1, WDR33, BRIX1, SETD1A, EEF1A1, EI24, CERS2, SBNO2, BUB3, TADA1, QDPR, SMARCE1, SLFNL1,
MACROH2A2, KLHL36, NIPAL2, HMGB2, ZXDA, PHF10, ABHD14B, RTKN, ECT2, HOOK2, SOCS6, IFIT5, PKN2, TTF2, MCCC2, KLHL23, ZCCHC2, ITPRIPL2, DIDO1, TLCD3A, TSPAN6, MCM6, MAPKAPK5, SF1, POLI,
CDCA7, POLR1H, PYCR1, F12, NPM3, SUPT16H, RTL8A, S100A2, SINHCAF, NAT10, TRIM47, PON2, ARHGAP4, VPS51, KCTD1, LEO1, BAZ1B, PRRC2A, CMTM7, RPIA, STRN4, B4GALT2, NSUN4, MKX, ADGRF1,
SRRM1, NUDT3, ITGB5, ZC3H4, EIF4E, MCM5, CENPA, P3H4, E2F1, STK39, PPP1R14B, DLG5, MCM3, EPDR1, UBE2G2, IL27RA, STOML2, PGAP4, AGPAT3, SLC12A8, EGFR, CBX7, CDK5RAP2, CHST14, LIN52,
RCC1L, FAIM, PFKL, TRIB3, PAXIP1, COLGALT1, TRAF5, SLC35D2, RASSF3, SCAF1, PHF19, TCF7L1, PSMD11, E2F5, MYO1D, PCSK6, EHMT2, RBBP8, TFR2, SMAD6, MYBL2, RANGAP1, CFAP97, NOC3L, HNRNPM,
OGFRL1, SMARCC1, FAM216A, SLC33A2, ELP6, ANXA3, ABL1, CNOT2, CHERP, CCDC88C, BRD4, PPA2, SLC35F2, OTUD4, CUL4A, CKAP4, PITX1, NUDT1, CTNNB1, SAC3D1, NFE2L2, SERBP1, PM20D2, MSL1, DTD1,
MANEA, ACTL6A, LARS1, FOXK2, MAU2, PLXNB2, CCNL1, ELFN1, PELP1, ZNF746, PRMT5, LSM14A, MRPS18B, GJD3, MRPS2, HSP90AB1, ADGRG6, SLC39A7, KLK6, FBXO41, EWSR1, SHISA5, NT5C, DCPS, GORASP2,
POLR3E, TUBA1B, DDAH1, TMEM170A, SMIM11, SNRNP70, WIZ, TUFM, CNOT3, RAD23B, TGOLN2, MCM9, RSL24D1, FBL, ZNF740, MAZ, KITLG, OGDHL, EXOSC8, MRTO4, SMURF2, PRNP, NFIB, ERVMER34-1, WNT3A,
PTBP1, STAG2, TRMU, CELF2, CTPS2, CHCHD6, ZNF644, UBXN8, NUCKS1, NACC1, ITPKB, CDX2, MLST8, SENP6, PRPF38B, BDH1, LIMD1, FADS2, WDR82, SMAD4, KAT2A, DARS1, ZFP91, MLH3, FAR2,
EIF2S2, KANSL3, SACK1B, ZNF496, HNRNPR, XPOT, PUM3, PRPS2, CCT3, FBXL22, PRKAR1B, TAF1, NANOS3, ADAP1, FOXN2, MEX3A, LSM7, DDX39B, NRIP1, EPCAM, BICRAL, PEBP1, ADGRA3, RHOA, TTC3,
KANSL1, PUM1, MTFP1, NDUFA6, DCBLD2, SLTM, SART3, NUSAP1, VEGFB, MECP2, SARS2, RINL, DNPH1, AGO2, HNRNPA1, EPC1, PMEPA1, HMGXB4, LRFN4, WEE1, SAV1, ZBTB35, USP13, TFAP4, REXO1,
LARP1, ZC3HAV1L, TPX2, PTPN18, DYRK1A, HP1BP3, SYCE1L, TNS3, STMN3, ANKLE1, RBM39, HCFC1, DEAF1, TIGD5, FAM3C, UBE2C, TERT, CFLAR, PLK1, DNAJB12, ZNF532, HNRNPH2, BUD13, GREB1, LMNB2,
TFB2M, HMGB3, SYNCRIP, ZNF384, PPID, RAD21, TGFBR2, NFYC, CCNB2, SCAMP4, PPIH, BRPF3, MBIP, PNRC2, NFIX, PPP5C, EIF5AL1, SARNP, PGLS, ZFP1, RDH11, GRK2, MRPL45, RHOBTB3, TANGO6,
ARHGEF39, FJX1, RXRA, MRPL48, YARS2, HNRNPF, ULK2, NUP42, ATXN7, EEF1A2, SLF2, FOCAD, SLC39A4, ZBTB1, SMAGP, SPINDOC, UBAC2, USP25, GTF2H3, THAP4, TRMT11, ONECUT3, CCDC12, FASTKD4, UBTF,
URGCP, TJP2, FBLN1, NME4, DIS3L, FNDC3A, BRD1, ANKRD44, TYMS, IL17RA, CCDC102A, MRPS6, PIGW, SMC1A, PYGO2, CCND1, PEX26, NEK6, BMAL2, CSE1L, LETM2, CIBAR1, NUDT15, EEF2, JTB,
TBC1D30, LETM1, ATXN10, MLLT10, MUTYH, DENND2B, NFKBIA, TLK2, GDNF, GNAQ, CCAR1, KDELR2, MCIDAS, INO80, ETV4, PTGES3, ARID1B, DENND11, ITGB1BP2, PPP4R3A, TP53, SMARCA4, EPRS1, TCF25, TMTC4,
SHROOM1, NACA, YWHAE, ZC3H7B, NIPA1, SH2B1, RNF135, SRSF10, EXOSC10, RNF166, MDC1, BCL7A, EIF4H, NR2C2AP, HSPA9, DHX35, ZNF142, KNSTRN, P2RX5, ANK3, G3BP2, MTSS2, EHBP1, BAG2, USP4,
SNX9, LCN2, GTSE1, IPO5, SYMPK, ATAD3A, CEBPD, FNBP4, RNF7, GAREM2, FOXC1, MYO5C, NUMA1, USP7, GRHL2, ZXDB, USP37, LTBR, B3GALT6, CSNK1E, THRAP3, ATN1, PPRC1, RABEP2, SNRPD2,
IGF2BP3, LZIC, CCNB1IP1, FBXL16, PDCD2L, AATF, GNL3L, GLOD4, CCDC149, C1orf35, MYO1E, GTF2IRD1, RAB43, LSM6, MRPL3, TXNDC5, ZNF395, NAA25, ANAPC5, CHDH, TUBB, TYRO3, CBFA2T3, BLTP3A, RCCD1,
UBQLN2, SLC29A2, PLXND1, U2AF2, CASD1, PDF, MTCL2, CUEDC1, PABPN1, SORD, RIOX2, TLE5, KHSRP, NUP62, BCL2L1, SLC43A3, TRIM7, ZNF114, CNBP, PMF1-BGLAP, SRRM2, ARMC6, NSMAF, TCFL5, ABCC1,
ZNF689, SLC25A13, COQ2, UBXN4, MARVELD1, NRDE2, TACR1, TUBGCP3, MCPH1, FAM171A1, DDX17, PNN, UBE2J1, VPS52, MED28, STT3A, AFG2B, TM9SF4, PUM2, UFC1, POLR3D, CNPY3, TANK, PNISR, BUB1B-PAK6,
UQCRFS1, MKRN3, SP3, ODAD2, FERMT1, PTCD3, MFAP2, PRMT1, SLC7A1, RABL6, KEAP1, MRRF, ECPAS, BTBD2, ARHGAP21, UCK2, PCSK9, GTF3A, ATIC, LMNB1, GFER, CKS1B, PDCD2, NCS1, SMIM44,
PUF60, CLPB, TMEM35B, KIF15, VANGL1, MEPCE, PITPNM2, MTHFD1L, KCTD15, CFDP1, ENOX2, TBL1XR1, DCAF16, HNRNPD, HMGB1, NOB1, CCDC66, ZNF830, RCN1, MTHFD1, SUCLG2, SET, ZNF787, MAPK13, POLA1,
BORA, RPS10-NUDT3, ABHD17C, THUMPD2, TESMIN, NELFCD, KIF18B, CTSC, ZNF74, ABCE1, TM9SF3, WNT16, ELF4, INO80D, WTIP, DCTD, ZNF584, BTBD6, IQSEC1, PPP2R1A, PRC1, ZNF407, DENND2D, MAML1, JRK,
UTP25, DKC1, TIMM44, EARS2, RSL1D1, TAF1D, PAIP1, PSRC1, ZMYM3, UBE2D3, ZNF784, APEX1, MTA3, TRIM37, SIAH1, NONO, FANCA, HPRT1, SDHAF1, NR1D1, TOP1MT, KDM2B, SUMO2, TYSND1, YWHAH,
LSM12, SPOP, PRRC2B, ZNF302, ZFP36L2, SUSD2, RABL3, TRAF3, ERRFI1, HMGN4, FOXM1, MRM1, PFAS, IFNGR2, SMIM10L1, CARM1, HOXB9, TCHP, PRR7, BRI3BP, NCBP2, HOXA9, DELE1, ELOVL6, SPCS2,
TMBIM4, TMEM203, CBFB, HAS3, MDFI, KIRREL1, DHRS11, MCM7, DDX41, INPP5E, MLXIP, ASXL1, PLIN2, B4GALT5, TDG, UNKL, ZNF428, AMPD3, PLD6, ADCY8, DNMT1, ITPRID2, AMMECR1, RNF169, USP22,
DCAKD, MGME1, LPAR2, TMEM165, SLC25A6, ZBTB21, INTS14, DNAJC7, PSMD7, SZRD1, CTBP2, EP400, KDM3B, LRRC41, ZFX, SACK1H, REPIN1, EIF3A, SAFB, MTA2, C1QBP, RCC1, DPF2, HOXC11, PBX2,
KCTD3, KBTBD11, RAVER2, LRIG1, SPTBN2, PCBP1, COCH, TSR1, FAM89A, PSMG3, POGLUT3, POLD1, QRICH1, WRNIP1, AKT1S1, MCMBP, ZBTB12, EEF2KMT, HOXA10, PARVA, SETD7, DDX23, NCBP2AS2, MRPS35, ZBTB20,
UNG, DIAPH1, HMGN1, E2F3, DGCR8, HMG20A, EREG, TMED1, ATP11A, PRDM11, FKBP4, ICOSLG, GRPEL2, PHF2, HECTD1, NT5E, CREBBP, M1AP, ZNF768, CAV1, PTPN23, DHX30, ANKMY1, XPO7, NOP14,
PARN, RBM26, CROCC, DYRK2, DUS3L, TMEM51, SECISBP2, JADE2, NEIL3, MSI2, MRGBP, NTSR1, TRIM65, INPPL1, PRG2, MSL2, KIF4A, CTHRC1, TMEM223, CCNB1, AK4, SYNC, TNFRSF18, RGS19, VDAC1,
SETD5, MRPS27, FANCC, ZBTB2, TWNK, ZC3H12C, CHST3, CCNA2, POM121C, ZBED5, RMI1, RAN, TRIM13, PDCD7, EHMT1, PPIL2, ZWINT, AP4M1, MTHFSD, BOD1, STX10, TOE1, DDX54, ZNF335, RNF43,
PRDM4, ASPNAT, SNUPN, ZNF704, LZTS2, ABHD10, MARCKS, IKZF4, ZBED4, XIAP, FANCG, E2F8, NOP53, DDX6, CPSF7, NUP50, SKI, RANBP1, LRRC61, TNRC18, HNRNPK, TIFA, EIF3L, FKBP5, TAPT1,
POLDIP2, FAT1, ANKRD40, CENPV, EIF4B, PYCR2, RANGRF, CDCA4, FLOT2, GNB1, SREK1, PTPN12, RAP2B, PRDX3, METAP1D, TMEM94, SELENON, PARP6, CMTM3, LRRC8D, ADM5, FBRSL1, NFXL1, ALDH16A1, TYW3,
KAT7, NUTF2, FBXO17, OSMR, MPZL2, PSPH, PBDC1, SLC66A2, RPL7L1, NHSL1, HNRNPL, AEBP2, ISCA1, ANP32B, ZNF786, PDE4B, YAP1, PARP4, NSMCE4A, MFHAS1, PDAP1, TLK1, TGIF1, HACL2, ARHGAP19,
CTBP1, SRSF4, HOXB8, NDC80, GUF1, YDJC, RAVER1, CDCA7L, RNASEH2B, HNRNPA3, VPS37B, CCT4, EPOP, C1orf216, COX5B, TXNDC15, FAM169A, EIF4G1, DARS2, CCAR2, AKAP8, SLC38A1, ZBED1, NPM1, DNAJC14,
MED16, ST6GAL1, SRSF1, CDK4, RBM17, TMA16, KISS1R, PABPC1, PNMA1, SPAG5, HIPK3, MRPL42, CRTC3, ALYREF, TRIP6, DTYMK, CAPRIN1, FIZ1, NCAPH, MBTD1, MALL, CDT1, HYLS1, TIA1, RPL6,
ITPRIPL1, HSPA4, ZNF282, VPS4B, TMEM268, TTC31, C9orf40, MED24, MOCOS, SCRN1, ZNF692, ACVR2B, CDIN1, ALDH5A1, EIF3E, ZBTB8A, SERPINH1, THOC6, SCARB2, H2AX, PALB2, LRIG3, ESD, DGKQ, NUP210,
GPBP1L1, SH2D4A, TIAL1, NCOA3, PAGR1, ADRA2C, CHRAC1, NEIL2, KLF16, POGK, VAV1, TET3, MRPL9, KXD1, NUDT2, PPAN-P2RY11, LITAF, TP73, DCAF4, CHD3, SASS6, DOT1L, CALHM2, ZCCHC3, TUG1,
CDC7, NTMT1, NDST1, MORF4L1, ITGBL1, IVNS1ABP, PIAS2, JPH1, MLLT6, NUP155, UNK, KCTD14, PATZ1, ZNF398, VSIG10, HOMER3, OARD1, QSER1, METTL16, ACOD1, SEMA4C, FXN, ZNF783, HDAC7, N4BP2L2,
PGAM5, ARHGAP18, SEPHS1, CCT5, HNRNPA0, DHX15, NUP54, SMARCB1, YLPM1, MAPRE1, DBNDD2, XPO1, HMGN2, ZRANB2, CYP24A1, RAP1GAP2, SH3RF1, KAT5, PHC2, GTF2I, ATXN2L, CBX6, ZNF444, SEPTIN8, XRCC1,
RIN3, RTEL1, TENT4A, PKP3, POLR2M, SCMH1, PIF1, PTPN2, SMAD2, VEZF1, MEIS2, POLD3, ZNF710, PGAM4, TELO2, BCL9L, INTS3, SYK, SFXN4, ZNF639, GPD2, XBP1, SH3BP2, TULP3, PEX14,
RBMX, TRRAP, PRR3, MZF1, PCDH7, TMEM181, FBXL3, SON, STING1, MICALL1, POMK, MYO19, XRCC5, ABCF1, CDC42EP1, CUL1, RBBP8NL, ZNF146, ZNF358, TAF15, ZMYND8, SUSD1, MALT1, COX7C, PRKX,
SETDB1, METTL8, ZNF777, BEND3, TTLL12, LAD1, MARVELD3, TBC1D9B, COPZ1, RBM12B, C5orf24, ILF3, NELFA, SRPK1, GPATCH4, LARGE2, NETO2, PARVB, ZBED3, SORBS3, NR2F1, NSD1, ARL6IP4, LRP3, OCRL,
ADNP, ACIN1, PLPP6, MTPN, DCTN4, PLEKHG3, CCDC117, UNC93B1, EOGT, ARID1A, PRELID3B, DMAC2, MMACHC, SF3B3, PHF8, STK35, KDSR, ARID2, DDX11, RBM23, PSMD13, SRC, CRKL, DCAF1, ZNF618,
MTRFR, SLC35C1, U2SURP, MRPS34, ADAT2, AHCY, PPP1R8, MEX3C, C8orf33, WDR90, DUSP9, TNFRSF10A, CTDNEP1, ZFP64, TMEM216, CMTM4, LTAP1, CBX1, DHX37, ZNF219, MRPL19, LARP7, TCF7L2, PHLDB2, LIF,
ZC3H7A, MCRS1, RPRD2, USP39, MAP3K20, WAC, RBM10, DNAJC11, SLC25A5, PAICS, RBPJ, ETF1, SNRPE, DMTN, ZIC2, NLE1, CTDSP1, UBAP2L, MTMR1, ATE1, PKN3, EPN3, PRDM5, LPGAT1, CDK5R1,
PTRH2, PLEKHA4, ERLIN1, DNAAF5, NHP2, IFNGR1, RFX7, GTPBP6, ATRX, RAPGEF1, SCARA3, SLC29A1, STEAP3, BCAR1, EIF4E2, CSNK2A2, CEP95, ENTR1, STMN1, RHNO1, SMG9, GAR1, AVEN, EMG1, RNPS1,
RBM7, C11orf68, DDX18, ZBTB7A, LRP5, PSMA4, PIDD1, PUS7, ARAF, CNNM3, PAF1, BLTP2, IFRD2, USF2, BPTF, KCTD2, TERF2, DAZAP2, CBX3, TAF9B, MEX3D, HDGF, IRS1, WDR74, MAP4K4,
SSRP1, ZNF362, TLNRD1, NFKB1, EHF, TMPO, TMEM39A, TRAP1, DBN1, PYM1, SLC25A24, CRACR2A, AMH, YJU2, AMER1, USP1, CCNP, MCM4, MAGEF1, TBL2, SF3A2, ATXN7L3B, SH3BP4, SRCAP, TARS1,
HTR7, PKMYT1, NAB2, SPATS2, HOXB7, MND1, TIMELESS, TFG, C11orf58, PPIL3, PTMA, MARK2, ALDH1A3, UBE2E3, ELFN2, DAZAP1, ZIC5, PLAGL2, RPL22, BEGAIN, EVA1C, MSANTD3, MTHFD2, NDUFS6, HNRNPU,
RAD23A, DTX3L, KRI1, FYTTD1, MACROD1, UHRF1, CUTC, OGFOD3, H2AZ1, ARRDC2, HNRNPUL1, FOSL1, SETD1B, ING5, ZNF580, MGAT4B, ZFR, BHLHA15, TSEN34, SMAD1, PARP14, CDK2AP1, FBXW4, KAT6B, CHTOP,
SLC25A15, NUDT21, PLEKHJ1, DUT, PHB2, PALD1, AURKA, WWOX, NT5DC2, ABLIM1, DCK, TMEM80, CBX5, FPGS, PRDM10, CELF1, FAABTP, URI1, HDDC2, ZMYND11

Gene set: GSE57871 8 V 2 VORINOSTAT HUMAN
Study: GSE57871
